COG7
Homo sapiens, Harmonizome dataset CM4AI KOLF21J CRISPRi Gene Perturbation Atlas

component of oligomeric golgi complex 7. The protein encoded by this gene resides in the golgi, and constitutes one of the 8 subunits of the conserved oligomeric Golgi (COG) complex, which is required for normal golgi morphology and localization. Mutations in this gene are associated with the congenital disorder of glycosylation type IIe.[provided by RefSeq, May 2010] (NCBI Entrez Gene Database, 91949)

Set type: gene perturbation
Association: gene-gene perturbation associations by differential expression of gene A following perturbation of gene B
Measurement: gene expression by RNA-seq

Increased expression (266):
SLC26A9, NIP7, KCNJ1, PAX5, C6orf58, CD300A, SNAP29, GPR21, ARSA, TMEM63A, H2BC10, TRPV2, UCP1, PHB2, SCN2B, COBL, TMEM176A, MAGEA2, ZEB2, EPPIN, FOXA1, NOXO1, CNTNAP4, PEAR1, TMF1,
SARDH, GUCY2F, ZNF556, TMC2, ATP1A4, LDHC, MYL3, GAD1, RPP21, EMCN, NRSN1, WFDC11, CD38, ICAM4, MMP20, GNRHR, GNAT2, C9orf152, LCN15, CPB2, PLP2, PHYHIPL, MAGED4, C8orf74, NUDT15,
COPZ2, SPINK13, MEIOB, SPMAP1, PLPP4, CCDC198, MYOCOS, H1-5, INTS13, ERVW-1, ST6GALNAC2, LMNTD1, ABCC12, RPL22, TBX10, TAFA3, GARIN6, DRC5, DNAAF19, CIMAP1D, CIMAP1B, ZNF593OS, CFAP97D2, H3-7, SMIM35,
ACP4, TEX13D, CFAP299, ABCA9, OR7D2, LEKR1, KCNG2, THPO, PCDHA3, SRL, SBK2, GJA4, RNF17, ENPP6, CD6, NYAP2, COLEC10, MIA, HSPB6, TMEM119, COX8C, LGSN, GDF9, PGRMC1, VCX3A,
PGA5, C7orf57, CLDN22, PRRT4, MC1R, MS4A4A, TMEM204, HCAR3, GRIN3A, LIN7B, CYBB, KRT12, DCAF12L2, VAX2, ZNF366, TSPAN32, SLC22A24, C20orf144, PATE2, POTEI, EGR3, ACKR1, PRR15L, ANKRD33, LY6G6C,
CCDC158, CCL25, INPP4B, CST1, CST9, SNX31, KRT222, F11, HKDC1, TDRD10, C2CD4D, DNAH12, TEKT2, ALOXE3, TMEM132E, NEUROG1, KCNK3, BRDT, PCDHGA3, PHLDA3, TEX12, FDFT1, TGM7, HLA-G, PGM5,
POU4F1, SPDYE2B, ZPLD1, CAPSL, B4GALNT3, LGALS12, PLA2G2E, IFITM10, PDK4, PSMB5, SLC17A6, DNAH8, C17orf78, C22orf31, MMP10, MEPE, DCT, IFNK, SPATA9, PABPN1L, CHIT1, GALNT15, ZBED6, RNF222, PRR35,
KLK5, TRAM1L1, DMRT2, BCL2L15, SOSTDC1, TP63, QKI, SNAI2, FHL3, NEGR1, SOX6, ADAM9, PCYT1A, PANK3, SC5D, RNF121, CALCB, BTBD17, NUDT18, HLA-DRA, HIPK2, ZNF488, COPA, SDHD, ZNF667,
WSCD1, EGFLAM, CALD1, RASGRF2, SASS6, PPIL3, SELENOW, ARFGEF1, GSTO1, ZNF267, CTDSPL, RABGEF1, GPD2, CPSF2, HDAC8, STN1, TSLIG1, PDGFA, GPI, CAPNS1, PLXNB1, CNTNAP1, OCIAD2, XKR4, PTK7,
TRIP10, TEF, ITM2A, SEMA3E, DLG4, RANBP1, TM7SF3, CERS1, ADAMTS10, GSTO2, FBXW4, STIM2, CAD, MAP2K3, TPM4, SIRT6, ZNF620, ZCCHC7, SLC26A6, WRNIP1, MN1, GPANK1, DUSP6, PRDM5, SH3RF2,
SDC1, SERF2, MICA, TKT, ATPAF2, DMC1, ROMO1, RPS15, POFUT1, ZBED8, ARL6IP5, ABHD4, KCTD17, SLC3A1, CC2D1A, BAHD1

Decreased expression (124):
ANKRD42 GCKR GYPE ASB14 TRPM4 MIPOL1 APLN TRPC6 NAP1L5 ADAM32 ADGRE5 ASB16 INPP5J TDRD6 USP13 SECISBP2 MADCAM1 PSD2 PRR22 TRDN GLIS1 SLC25A21 POPDC3 PRCD CHRDL1
C19orf38 CAV3 TASP1 ADARB2 MESP2 DOK3 SLC2A2 MEGF10 PRPH2 ELOA PCNX1 FLACC1 ADCY6 SPDYE10 BTG2 PTCH2 SLC31A2 ZNF804A ABO IFIT2 CCDC17 HNRNPD CLRN1 C1orf216 NR1I2
XK IGFBPL1 OR2A14 TLL1 MATN1 TOM1L1 ZC3HAV1L WASHC1 ASIP MCMBP NR1D2 LPAR3 ARL8A IDS CRTAC1 PELI3 PPP1R3D GGT1 SLIT1 ESF1 WDR3 STK32B ELAVL2 RAB39A TPCN1
ZNF211 SGO1 DCAF17 RASGRP1 PLEKHA5 MLH1 MEX3B KCNE5 NCOR2 STIMATE SAMD12 INTS1 FBXO44 ERCC6L ZNG1A HSPB8 ANKRD9 UBAC2 VAPA SLC15A2 IARS1 RIMKLA CUX1 INAFM1 FUT8
MISP3 IFT70B CHPT1 DGKG MARK3 NCR1 GMPPB ZNF341 SEC14L2 POGK ZNF512 ELOVL7 SETD1A TENM3 AFP TGFBR1 ALDOC VGF LNX1 FLT4 SYNDIG1 STK16 TNPO1 DCAF7
